# Tolmetin_SW 1088

Organism: Homo sapiens
Source: Harmonizome dataset Tahoe Therapeutics Tahoe 100M Perturbation Atlas
Set type: drug perturbation
Association: gene-drug perturbation associations by differential expression of gene following drug perturbation
Measurement: gene expression by RNA-seq

Tolmetin perturbation in SW 1088 cell line (Tahoe Therapeutics)

Increased expression (100):
- MYH9 (myosin heavy chain 9)
- EFNA5 (ephrin A5)
- HNRNPA2B1 (heterogeneous nuclear ribonucleoprotein A2/B1)
- FAM13A (family with sequence similarity 13 member A)
- PDE4D (phosphodiesterase 4D)
- TRIO (trio Rho guanine nucleotide exchange factor)
- GBE1 (1,4-alpha-glucan branching enzyme 1)
- SON (SON DNA and RNA binding protein)
- EXT1 (exostosin glycosyltransferase 1)
- CENPE (centromere protein E)
- AHNAK (AHNAK nucleoprotein)
- TRA2A (transformer 2 alpha homolog)
- FNDC3B (fibronectin type III domain containing 3B)
- MSN (moesin)
- CNOT1 (CCR4-NOT transcription complex subunit 1)
- PRRC2C (proline rich coiled-coil 2C)
- RBM39 (RNA binding motif protein 39)
- LAMC1 (laminin subunit gamma 1)
- LOX (lysyl oxidase)
- RASA2 (RAS p21 protein activator 2)
- PTMA (prothymosin alpha)
- ASPH (aspartate beta-hydroxylase)
- TOP2A (DNA topoisomerase II alpha)
- MAP4K4 (mitogen-activated protein kinase kinase kinase kinase 4)
- OXSR1 (oxidative stress responsive kinase 1)
- TMF1 (TATA element modulatory factor 1)
- FAM20C (FAM20C golgi associated secretory pathway kinase)
- ABCA1 (ATP binding cassette subfamily A member 1)
- FBXL7 (F-box and leucine rich repeat protein 7)
- CD55 (CD55 molecule (Cromer blood group))
- ARID1B (AT-rich interaction domain 1B)
- LIMCH1 (LIM and calponin homology domains 1)
- UBE2D3 (ubiquitin conjugating enzyme E2 D3)
- CENPF (centromere protein F)
- TNIP1 (TNFAIP3 interacting protein 1)
- PABPC1 (poly(A) binding protein cytoplasmic 1)
- NAV2 (neuron navigator 2)
- DDX18 (DEAD-box helicase 18)
- UBR4 (ubiquitin protein ligase E3 component n-recognin 4)
- ANLN (anillin, actin binding protein)
- SKIC3 (SKI3 subunit of superkiller complex)
- SPTAN1 (spectrin alpha, non-erythrocytic 1)
- KDM4C (lysine demethylase 4C)
- ADAM9 (ADAM metallopeptidase domain 9)
- SUCO (SUN domain containing ossification factor)
- TNS3 (tensin 3)
- RUNX2 (RUNX family transcription factor 2)
- ARRDC3 (arrestin domain containing 3)
- TFPI (tissue factor pathway inhibitor)
- PTBP2 (polypyrimidine tract binding protein 2)
- ATG7 (autophagy related 7)
- EPRS1 (glutamyl-prolyl-tRNA synthetase 1)
- CADM1 (cell adhesion molecule 1)
- ABL2 (ABL proto-oncogene 2, non-receptor tyrosine kinase)
- SPTBN1 (spectrin beta, non-erythrocytic 1)
- PRKCA (protein kinase C alpha)
- ADAMTS6 (ADAM metallopeptidase with thrombospondin type 1 motif 6)
- AGAP1 (ArfGAP with GTPase domain, ankyrin repeat and PH domain 1)
- BLCAP (BLCAP apoptosis inducing factor)
- PRELID2 (PRELI domain containing 2)
- BCLAF1 (BCL2 associated transcription factor 1)
- RPL3 (ribosomal protein L3)
- ARID2 (AT-rich interaction domain 2)
- STAT1 (signal transducer and activator of transcription 1)
- KANSL1 (KAT8 regulatory NSL complex subunit 1)
- IL1RAP (interleukin 1 receptor accessory protein)
- EP300 (EP300 lysine acetyltransferase)
- G3BP2 (G3BP stress granule assembly factor 2)
- AUH (AU RNA binding methylglutaconyl-CoA hydratase)
- SFXN1 (sideroflexin 1)
- PTPRD (protein tyrosine phosphatase receptor type D)
- ESYT2 (extended synaptotagmin 2)
- TENM2 (teneurin transmembrane protein 2)
- PLEC (plectin)
- MTR (5-methyltetrahydrofolate-homocysteine methyltransferase)
- C1S (complement C1s)
- APBB2 (amyloid beta precursor protein binding family B member 2)
- B2M (beta-2-microglobulin)
- CAVIN1 (caveolae associated protein 1)
- TMED9 (transmembrane p24 trafficking protein 9)
- FAT1 (FAT atypical cadherin 1)
- ATP2C1 (ATPase secretory pathway Ca2+ transporting 1)
- MYO10 (myosin X)
- BIRC3 (baculoviral IAP repeat containing 3)
- RANBP2 (RAN binding protein 2)
- MATR3 (matrin 3)
- UIMC1 (ubiquitin interaction motif containing 1)
- INSIG2 (insulin induced gene 2)
- IL6ST (interleukin 6 cytokine family signal transducer)
- SYNGAP1 (synaptic Ras GTPase activating protein 1)
- RBFOX2 (RNA binding fox-1 homolog 2)
- PUM2 (pumilio RNA binding family member 2)
- SPSB1 (splA/ryanodine receptor domain and SOCS box containing 1)
- FUS (FUS DNA/RNA binding protein)
- COL4A2 (collagen type IV alpha 2 chain)
- MED13L (mediator complex subunit 13L)
- WNT5A (Wnt family member 5A)
- URI1 (URI1 prefoldin like chaperone)
- PSME4 (proteasome activator subunit 4)
- PRPF8 (pre-mRNA processing factor 8)

Decreased expression (100):
- IGFBP3 (insulin like growth factor binding protein 3)
- GAPDH (glyceraldehyde-3-phosphate dehydrogenase)
- TIMP3 (TIMP metallopeptidase inhibitor 3)
- MT2A (metallothionein 2A)
- SERPINE2 (serpin family E member 2)
- TMSB10 (thymosin beta 10)
- HLA-B (major histocompatibility complex, class I, B)
- FN1 (fibronectin 1)
- ZC3HAV1 (zinc finger CCCH-type containing, antiviral 1)
- COL6A1 (collagen type VI alpha 1 chain)
- NDRG1 (N-myc downstream regulated 1)
- SPARC (secreted protein acidic and cysteine rich)
- FTH1 (ferritin heavy chain 1)
- SERPINE1 (serpin family E member 1)
- TGFBI (transforming growth factor beta induced)
- POTEF (POTE ankyrin domain family member F)
- EGR1 (early growth response 1)
- ERO1A (endoplasmic reticulum oxidoreductase 1 alpha)
- ELL2 (elongation factor for RNA polymerase II 2)
- HSP90B1 (heat shock protein 90 beta family member 1)
- COL1A2 (collagen type I alpha 2 chain)
- RTN4 (reticulon 4)
- CALD1 (caldesmon 1)
- PHLDA1 (pleckstrin homology like domain family A member 1)
- ITGA2 (integrin subunit alpha 2)
- FTL (ferritin light chain)
- HM13 (histocompatibility minor 13)
- MEF2A (myocyte enhancer factor 2A)
- PDIA6 (protein disulfide isomerase family A member 6)
- STC1 (stanniocalcin 1)
- FAM133B (family with sequence similarity 133 member B)
- DLG1 (discs large MAGUK scaffold protein 1)
- ENO1 (enolase 1)
- ZNF395 (zinc finger protein 395)
- CD44 (CD44 molecule (IN blood group))
- TENT5A (terminal nucleotidyltransferase 5A)
- NAV1 (neuron navigator 1)
- VIM (vimentin)
- CALU (calumenin)
- NRXN3 (neurexin 3)
- CXCL8 (C-X-C motif chemokine ligand 8)
- KMT2C (lysine methyltransferase 2C)
- EGFR (epidermal growth factor receptor)
- PICALM (phosphatidylinositol binding clathrin assembly protein)
- HSP90AA1 (heat shock protein 90 alpha family class A member 1)
- OAF (out at first homolog)
- RPS6KA3 (ribosomal protein S6 kinase A3)
- PSD3 (pleckstrin and Sec7 domain containing 3)
- RPL34 (ribosomal protein L34)
- LUC7L2 (LUC7 like 2, pre-mRNA splicing factor)
- TM9SF4 (transmembrane 9 superfamily member 4)
- SMURF1 (SMAD specific E3 ubiquitin protein ligase 1)
- RPS3 (ribosomal protein S3)
- TMEM158 (transmembrane protein 158)
- HMGA2 (high mobility group AT-hook 2)
- IGF2BP2 (insulin like growth factor 2 mRNA binding protein 2)
- FBXW7 (F-box and WD repeat domain containing 7)
- SETX (senataxin)
- ITGA5 (integrin subunit alpha 5)
- ASH1L (ASH1 like histone lysine methyltransferase)
- CA12 (carbonic anhydrase 12)
- CLTC (clathrin heavy chain)
- RAP1B (RAP1B, member of RAS oncogene family)
- CAPN2 (calpain 2)
- ITGB1 (integrin subunit beta 1)
- SRP54 (signal recognition particle 54)
- CLIC4 (CLIC family member 4)
- RALY (RALY heterogeneous nuclear ribonucleoprotein)
- UBR3 (ubiquitin protein ligase E3 component n-recognin 3)
- ALCAM (activated leukocyte cell adhesion molecule)
- SEMA5A (semaphorin 5A)
- AOPEP (aminopeptidase O (putative))
- MYO1E (myosin IE)
- LMNA (lamin A/C)
- SYNPO (synaptopodin)
- THBS1 (thrombospondin 1)
- TPM1 (tropomyosin 1)
- RPLP1 (ribosomal protein lateral stalk subunit P1)
- SAR1A (secretion associated Ras related GTPase 1A)
- MYOF (myoferlin)
- ACBD3 (acyl-CoA binding domain containing 3)
- ANXA2 (annexin A2)
- CDK6 (cyclin dependent kinase 6)
- GNB1 (G protein subunit beta 1)
- AK1 (adenylate kinase 1)
- PCNX1 (pecanex 1)
- NF1 (neurofibromin 1)
- CTSB (cathepsin B)
- AGRN (agrin)
- CLIP2 (CAP-Gly domain containing linker protein 2)
- JUN (Jun proto-oncogene, AP-1 transcription factor subunit)
- RC3H1 (ring finger and CCCH-type domains 1)
- PTPN12 (protein tyrosine phosphatase non-receptor type 12)
- BPTF (bromodomain PHD finger transcription factor)
- PPDPF (pancreatic progenitor cell differentiation and proliferation factor)
- PARD3 (par-3 family cell polarity regulator)
- CTNND1 (catenin delta 1)
- NBEAL1 (neurobeachin like 1)
- TPM4 (tropomyosin 4)
- LDHA (lactate dehydrogenase A)
